Organism: Homo sapiens
Source: Harmonizome dataset LINCS L1000 CMAP Signatures of Differentially Expressed Genes for Small Molecules
Set type: small molecule perturbation
Association: gene-small molecule associations by differential expression of gene following small molecule perturbation
Measurement: gene expression by L1000 assay

Increased expression (98):
- DLK1 (delta like non-canonical Notch ligand 1)
- BTG2 (BTG anti-proliferation factor 2)
- ZFP36 (ZFP36 zinc finger CCCH-type)
- VLDLR (very low density lipoprotein receptor)
- CFD (complement factor D)
- PMAIP1 (phorbol-12-myristate-13-acetate-induced protein 1)
- BNIP3 (BCL2 interacting protein 3)
- CELF2 (CUGBP Elav-like family member 2)
- DDX3Y (DEAD-box helicase 3 Y-linked)
- CITED2 (Cbp/p300 interacting transactivator with ED-rich tail 2)
- GJA1 (gap junction protein alpha 1)
- FOS (Fos proto-oncogene, AP-1 transcription factor subunit)
- TRIM22 (tripartite motif containing 22)
- BHLHE40 (basic helix-loop-helix family member e40)
- IGFBP5 (insulin like growth factor binding protein 5)
- RIOK3 (RIO kinase 3)
- EGR1 (early growth response 1)
- ASNS (asparagine synthetase (glutamine-hydrolyzing))
- JUN (Jun proto-oncogene, AP-1 transcription factor subunit)
- CKB (creatine kinase B)
- CCNB1IP1 (cyclin B1 interacting protein 1)
- TMEM47 (transmembrane protein 47)
- DDIT4 (DNA damage inducible transcript 4)
- ENC1 (ectodermal-neural cortex 1)
- EIF1AY (eukaryotic translation initiation factor 1A Y-linked)
- AK4 (adenylate kinase 4)
- CXCL8 (C-X-C motif chemokine ligand 8)
- CHIC2 (cysteine rich hydrophobic domain 2)
- ALDOC (aldolase, fructose-bisphosphate C)
- STC1 (stanniocalcin 1)
- PDGFA (platelet derived growth factor subunit A)
- NR4A2 (nuclear receptor subfamily 4 group A member 2)
- IGFBP2 (insulin like growth factor binding protein 2)
- RPS4Y1 (ribosomal protein S4 Y-linked 1)
- HSD11B1 (hydroxysteroid 11-beta dehydrogenase 1)
- NEFL (neurofilament light chain)
- NR4A1 (nuclear receptor subfamily 4 group A member 1)
- HOXB2 (homeobox B2)
- IGL (immunoglobulin lambda locus)
- PEG3 (paternally expressed 3)
- DDIT3 (DNA damage inducible transcript 3)
- SERPINE2 (serpin family E member 2)
- TMSB15A (thymosin beta 15A)
- S100P (S100 calcium binding protein P)
- GBE1 (1,4-alpha-glucan branching enzyme 1)
- 1060P11.3
- ATF3 (activating transcription factor 3)
- NMRK1 (nicotinamide riboside kinase 1)
- VEGFA (vascular endothelial growth factor A)
- PFKFB3 (6-phosphofructo-2-kinase/fructose-2,6-biphosphatase 3)
- KLHL24 (kelch like family member 24)
- GPM6B (glycoprotein M6B)
- BNIP3L (BCL2 interacting protein 3 like)
- DCN (decorin)
- NID2 (nidogen 2)
- XBP1 (X-box binding protein 1)
- ACKR3 (atypical chemokine receptor 3)
- PGK1 (phosphoglycerate kinase 1)
- ISG20 (interferon stimulated exonuclease gene 20)
- KCNJ2 (potassium inwardly rectifying channel subfamily J member 2)
- COXFA4L2 (cytochrome c oxidase hypoxia associated subunit FA4L2)
- PDGFRA (platelet derived growth factor receptor alpha)
- TRIB3 (tribbles pseudokinase 3)
- SLC16A1 (solute carrier family 16 member 1)
- HILPDA (hypoxia inducible lipid droplet associated)
- EGLN3 (egl-9 family hypoxia inducible factor 3)
- PLAGL1 (PLAG1 like zinc finger 1)
- SRGN (serglycin)
- CHAC1 (ChaC glutathione specific gamma-glutamylcyclotransferase 1)
- EGR3 (early growth response 3)
- KLF2 (KLF transcription factor 2)
- BTG1 (BTG anti-proliferation factor 1)
- HBB (hemoglobin subunit beta)
- TNFAIP3 (TNF alpha induced protein 3)
- STC2 (stanniocalcin 2)
- SPARCL1 (SPARC like 1)
- SFN (stratifin)
- MAFF (MAF bZIP transcription factor F)
- STAR (steroidogenic acute regulatory protein)
- GLRX (glutaredoxin)
- RRAGD (Ras related GTP binding D)
- HBEGF (heparin binding EGF like growth factor)
- PFKP (phosphofructokinase, platelet)
- HMOX1 (heme oxygenase 1)
- SERPINF1 (serpin family F member 1)
- PELI2 (pellino E3 ubiquitin protein ligase family member 2)
- VWF (von Willebrand factor)
- SGCB (sarcoglycan beta)
- NDRG1 (N-myc downstream regulated 1)
- KDM3A (lysine demethylase 3A)
- LGALS8 (galectin 8)
- GADD45A (growth arrest and DNA damage inducible alpha)
- SLC2A3 (solute carrier family 2 member 3)
- ADM (adrenomedullin)
- DUSP1 (dual specificity phosphatase 1)
- GADD45B (growth arrest and DNA damage inducible beta)
- IGFBP3 (insulin like growth factor binding protein 3)
- ENO2 (enolase 2)

Decreased expression (17):
- SPINT2 (serine peptidase inhibitor, Kunitz type 2)
- CD59 (CD59 molecule (CD59 blood group))
- MTCL1 (microtubule crosslinking factor 1)
- TRAPPC3 (trafficking protein particle complex subunit 3)
- PLK1 (polo like kinase 1)
- TOP2A (DNA topoisomerase II alpha)
- AKR1C3 (aldo-keto reductase family 1 member C3)
- CYP1B1 (cytochrome P450 family 1 subfamily B member 1)
- RNF128 (ring finger protein 128)
- LBP (lipopolysaccharide binding protein)
- POSTN (periostin)
- KRT7 (keratin 7)
- CHGB (chromogranin B)
- MMP7 (matrix metallopeptidase 7)
- GRIA2 (glutamate ionotropic receptor AMPA type subunit 2)
- CCNF (cyclin F)
- SEPHS1 (selenophosphate synthetase 1)

Set: BRD-K95196255_-666_A375_6.0_h_10.0_um
